Organism: Homo sapiens
Source: Harmonizome dataset NIBR DRUG-seq U2OS MoA Box Gene Expression Profiles
Set type: drug perturbation
Association: gene-drug perturbation associations by differential expression of gene following drug perturbation
Measurement: gene expression by RNA-seq

Increased expression (2):
- RHOG (ras homolog family member G)
- CRYAB (crystallin alpha B)

Gene list: BB-16-BE49_1uM
Dose=1uM, Indacaterol, beta2-Adrenoceptor Agonists targeting ADRB2 (Novartis, 6918554)
Link: https://pubchem.ncbi.nlm.nih.gov/compound/6918554
